Gene list: TRIM33 KD human GSE28448 sample 476
Species: Homo sapiens
Database: Enrichr library Gene Perturbations from GEO
Study: GSE28448
Set type: genes differentially expressed after knockdown, knockout, mutation or overexpression of the named gene
Resource: http://www.ncbi.nlm.nih.gov/geo/

Up-regulated or higher (270):
CAPN2, RPL18AP3, TMX2, LSM7, RPL28, CYC1, GPI, AP3S1, IMP4, IER3, PFN2, MRPL32, POLR1D, NNMT, COX6C, TPD52L1, ATF4, YAP1, RPS14P3, TNFRSF12A, RPS5, LAPTM4B, MRPL15, RPS8, SLC38A2,
ISCA2, C19orf33, HSPA8, MYDGF, PEA15, APEX1, MRPS28, RPL30, RAB10, NSA2, SLC25A6, UQCRC1, MAPK6, RSL24D1, PSMD8, PSMB5, FAU, FTL, ACTN4, CCNH, FJX1, PGRMC1, ODC1, UQCRQ, DAP3,
RPS23, JOSD1, FERMT2, MLF2, TMSB10, RRS1, GPX8, PFDN5, RHEB, NQO1, CSNK2B, NMD3, STEAP1, SHLD2, C19orf53, TDG, TIMP1, EMC6, HMGA2, SNRPF, PRPS1, KARS1, OAZ1, TMEM123, DYNLL1,
GJA1, NOB1, EEF1D, SLC25A5, FOSL1, UPP1, IDI1, CS, BTBD1, DAD1, PSMA7, PNRC2, SMIM15, AKR1B1, COX5A, ABCD3, MT-ND2, SNRNP27, MGST1, ADAM9, RPL39, POLR2G, CCT3, HMMR, PABPC4,
RPS11, GPX1, MRTO4, DPY30, CDK8, RPL4, FASTKD1, EIF5, HSP90AA1, NME1, UBA3, EIF3K, TIMMDC1, EMG1, POLD2, CAV2, PSAT1, RPL8, YARS2, HCCS, GSTO1, DNTTIP2, POLR2E, EEF2, ANP32E,
CLIC1, TMED5, TMEM167A, VDAC2, NXT1, QARS, ATP5MC3, EIF3J, MARS1, RPL14, PHB2, COXFA4, MRPL36, UBA2, POM121C, VDAC1, BZW1, RAB34, IMPA1, LTAP1, CSNK1A1, UQCRFS1, PCNP, PSMB6, MT1G,
TMED7, ATP5ME, ADORA2B, SELENOS, CCL20, CERS2, NDUFA8, AREG, TMEM126A, MRPS24, PRDX6, PSMA3, HNRNPF, PPP2CB, OSTC, EBPL, EIF3G, RPS25, POLE3, AHSA1, EIF3E, SRM, BLOC1S5, EIF1, RPL29,
CYCS, C1QBP, SSB, PDHX, TPBG, SEC13, EMC4, PALM2AKAP2, FUBP3, NACA, BOLA3, PHB1, CBX3, MT-ND4, C19orf48P, ARL6IP1, MTHFD2, ATG12, FHL2, H4C3, NAP1L1, KRT10, GBP3, GRPEL1, ZNF146,
PARK7, SCD, MRPL3, CCN1, RPL11, UBC, SERP1, PABPC3, GSKIP, NME1-NME2, RAB5IF, COTL1, GOT2, SRP9, DEK, AXL, PTDSS1, PFKP, MRPL18, SNX3, ACTN1, CMC1, AP2M1, EEF1B2, METTL23,
KIF5B, TOMM6, FBL, RPF2, ANXA8, AIDA, EIF3CL, CNBP, MRPS7, HSD17B10, NDUFS6, CD63, NDUFA9, RPLP0P6, SF3B5, CHCHD2, TK1, ENOPH1, GLRX2, YWHAE, ATG101, CEBPB, NHP2, AUP1, EIF4A3,
BZW2, PSMG1, ABCE1, PRDX1, COPS8, ZNG1A, OXA1L, PNP, NAA50, IMP3, TOMM5, CYFIP1, PRDX4, MRPL21, EIF3I, RPS16, CLNS1A, TOMM7, CDK4, LDHB

Down-regulated or lower (330):
ABHD17A, ABRACL, ACADM, ACTB, ACTG1, ADH5, ADI1, ADIRF, AKR1C2, AKR1C3, ALDH1A3, AMIGO2, ANXA1, ANXA2, APP, AQP3, ARF4, ARHGEF3, ARL6IP5, ARL8B, ARMC1, ARPC1A, ARPC3, ATOX1, ATP6V0D1,
AURKA, B2M, BASP1, BEX3, BLOC1S2, BUB3, C18orf32, C1D, CA2, CAB39, CACYBP, CASP1, CAST, CCDC47, CCNDBP1, CCT6A, CD164, CD24, CD47, CD59, CDCA4, CDH1, CDH3, CDS1, CHSY1,
CKAP4, CKMT1A, CKS2, CLDN1, CLTB, CMTM6, CORO1C, COX7A2L, COX7C, CPOX, CRABP2, CREG1, CSDE1, CSTA, CTSB, CTSC, CTSL, CTSV, CWC15, CXCL1, CXCL8, DAZAP2, DCTN3, DDIT4, DDX5,
DEPDC1B, DERA, DHX15, DNAJA1, DPYSL2, DSC3, DSG3, DSP, DUSP6, DUSP7, DYNC1I2, EFNB2, EIF2A, EIF3L, EIF4A2, F2RL1, FABP5, FAT1, FGFBP1, FKBP5, FN1, FNBP1L, FRMD6, FST, FXYD3,
GADD45A, GDI2, GLO1, GNA13, GOLM1, GOLT1B, GPN1, GSDME, GSTP1, GTF2IP1, H2AC19, H2AC6, H2BC12, H2BC12L, H2BC6, H3P6, HACD3, HAS3, HDAC1, HERC5, HERPUD1, HMGN1, HMGN2, HMGN4, HNRNPA1,
HNRNPR, HSBP1, HSPB1, IARS1, ID1, ID3, IFIT1, IFITM3, IGFBP6, IL1A, IL1B, INSIG1, IRF2BPL, IRF6, ISCU, ISG15, ISOC1, ITGA6, ITGB6, ITM2B, IVL, JAG1, JUP, KLF4, KPNA2,
KRT14, KRT15, KRT16, KRT17, KRT5, KRT6A, KRT6B, KRT81, LAMC2, LAMP2, LAPTM4A, LCN2, LDHA, LGALS1, LITAF, LOC100505937, LRP11, LTA4H, MAL2, MARCKSL1, MAT2B, MCM6, MCM7, MCUB, MFAP1,
MINPP1, MLLT11, MORF4, MORF4L1, MORF4L2, MRPS35, MT-CO1, MT-CO2, MT1H, MT1HL1, MT1X, MT2A, MTCH1, MYL12A, MYL6B, NARS1, NCEH1, NCOA4, NCOA7, NDRG1, NDUFB5, NDUFC2, NEK7, NETO2, NIPA2,
NIPSNAP2, NMU, NOLC1, NPC2, NPM1, NPTN, NRAS, NUDT15, NUP37, NUSAP1, OASL, OAT, OXSR1, PAICS, PAM, PCLAF, PCNA, PDIA6, PERP, PGK1, PI3, PLAU, PLK2, PLS3, PMAIP1,
PPA1, PPIC, PPP1R14C, PRDX5, PRNP, PRRG4, PSMA6, PTMA, PTMAP5, RAB38, RBMS1, RCN1, REEP5, RFK, RHPN2, RNF114, RPA3, RPIA, RPL17, RPL19, RPL22L1, RPL34, RPL36A, RPN2, RPS20,
RPS3A, RRM1, RRM2, RTN4, S100A10, S100A14, S100A2, S100A8, S100A9, S100P, SAA2, SAT1, SDC1, SDC4, SDCBP, SEC11A, SELENOF, SERPINB1, SERPINB2, SERPINB5, SERPINE1, SFN, SH3KBP1, SLBP, SLC25A3,
SLC3A2, SLC7A5, SLPI, SNRPA1, SPIN4, SPRR1A, SPRR1B, SPTSSA, SQOR, SRRM1, SS18L2, SSR2, STOM, SUMF1, SUMO2, SUMO3, SYPL1, TACSTD2, TAX1BP3, TFRC, TGFBI, TIPARP, TM2D3, TM4SF1, TMED2,
TMEM14A, TMEM154, TMEM45A, TMSB4X, TPX2, TRMT5, TSG101, TSPAN1, TSPAN13, TUBA1A, TUBA1B, TUBB, TYMS, UBE2S, UBE2T, UBQLN1, UBQLN2, UCA1, UCHL1, UGCG, UNG, VAMP8, VPS35, WEE1, XRCC5,
YWHAB, YWHAG, YWHAQ, YWHAZ, ZWINT
